Organism: Homo sapiens
Source: Enrichr library LINCS L1000 Chem Pert
Set type: genes differentially expressed after treatment with a drug or compound
Resource: https://clue.io/

Up-regulated or higher (44):
CYP2A7P1 BLOC1S1 ASCL1 NRP1 CD40 AKR1C2 ABCA5 APOE CHMP1B ACTB ITCH NOX4 CASP1 BBIP1 PRKCI CARHSP1 LMO4 FBXO21 ARHGAP33 FOXF1 CALU EHD2 BLNK PPP1CC ATP2B1
EN1 MCTP1 DLGAP4 CORO1A DNM1L ERLIN1 DNMT3L ATP6V0E1 HESX1 GATD3 H2AX DPT CNPY2 IL16 ARHGAP35 NOS3 FUBP1 INPP5D ZNF586

Down-regulated or lower (116):
ACOT13, ACTB, ADAM5, ADCY1, ADGRE3, AGGF1, ALAD, ALOX12, AMD1, ANKRD27, ANKRD36BP2, ANXA5, APAF1, ARHGDIB, ARHGEF40, ARMC8, ARSB, ASB1, ASTN1, ASXL1, ATP2C1, ATP5MJ, ATP6V1D, ATP9A, BABAM2,
BAD, BCAT1, BCL6, BDH2, BTN3A1, C2CD2, CCNC, CD47, CD7, CD84, CD86, CDC16, CDH18, CDK10, CDKL5, CENPA, CENPC, CES3, CHML, CHRNA4, CIAO3, CLDN9, CNIH1, COA1, COL4A6,
COL5A1, CYP2D6, DAXX, DBN1, DCAKD, DEGS1, DNMT1, DUSP3, ECEL1, EED, ELMO1, EPS8L2, ESRRA, FERMT2, FGF18, FGFR2, FOLH1, FRAT1, FRAT2, FUBP1, FXYD3, GABRG2, GAP43, GDF2, GFI1B,
GK, GM2A, GMIP, GNAS, GNB3, GPATCH3, GPLD1, GPX7, GRK3, GUCA2B, GUCY1A2, H2AC8, H2BC5, HNRNPC, HROB, IL1R1, JMJD6, KIFBP, LAGE3, LRP10, LSR, MYL9, NALF2, NGRN, OPLAH,
OXCT1, PSME2, RFX1, S100A6, SATB1, SCAND1, SNCA, SPINK2, STAT5B, TAFAZZIN, TFDP1, TGFBR2, THAP11, UBR7, WASF3, ZC2HC1C

Gene list: CPC014 A549 24H-BRD-K05977823-10.0
